Gene set: Anterior Horn Cell Disease C0154681 human GSE1481 sample 208
Species: Homo sapiens
Database: Enrichr library Disease Perturbations from GEO
Study: GSE1481
Set type: genes differentially expressed in disease samples or models against controls
Resource: http://www.ncbi.nlm.nih.gov/geo/

Up-regulated or higher (254):
RPS4Y1, SCG5, RFTN1, LRRN3, NSG1, NLRP1, AGT, ANOS1, NSMF, PTOV1, PHGDH, FHL1, BLCAP, SLC1A3, RPLP2, H3P6, SPARCL1, EFNB3, CAMKV, MAGED4B, RPS23, ID2, HMGB1, TMSB15A, CHCHD2,
VCAM1, IFITM2, PSME1, USP11, BEX3, FBL, PRDX6, GDF1, FAM107A, SAT1, IMPDH2, MGST3, HNRNPA1P10, NELL2, PLTP, TUBB4B, MT1F, U2AF1, AKR1C1, ATP1B3, C4A, HOXB5, RPS18, HERPUD1, MLLT11,
RPL8, RPL13A, GNG3, MAB21L2, GSTM3, GPM6B, MEIS2, RPRM, ENC1, RPL39, RPL7A, HSPD1, RPS11, TUSC3, DDR1, UCHL1, CAMK2N1, BEX1, AMIGO2, PCBP1, MTCH1, RRAGA, SUMO2, RPL12, TCEAL2,
INA, PNMA8A, PCSK1N, CD99, HLA-C, STMN2, ITM2C, POLR2J2, DPYSL3, BSCL2, APOO, ADD3, HINT1, ID4, RTN1, DOK5, RPL32, HEY1, GFAP, ATP5MJ, SALL2, RPL31, EEF1B2, RPS19, CST3,
ADGRG1, ADCY2, NPY, H3-3B, NSG2, IFITM3, TPPP3, FAU, FLNC, UXS1, PDGFC, TAC1, RPL15, COX6A1, ADNP, DYNLRB1, RRAGD, RPS3A, REEP1, TSPAN6, RPL30, HSPE1, RPL36A, SNURF, RTL8C,
RPS12, MAPK6, CD24, INPP1, BCL11A, NTRK2, TMEM47, IGSF3, TUBB, EIF4H, TRMT112, CSTB, PFDN5, PLPP3, GLUD1, HOXA5, RPL41, LEPROT, MMD, PCDHGA9, RPS9, DAAM2, TTYH1, PSAT1, RPS3,
FGFR3, CIRBP, RPS15A, POLR2G, PNOC, HOPX, RPL10A, SST, CDO1, CETN2, TUBB3, HOXC10, PGAM1, METRN, CEMIP, EEF1G, CALM2, LMO3, SPOCK1, CX3CR1, ID1, HSP90AA1, MT2A, MIF, RPS2,
MYO5C, ATP6V0D1, TUBB2A, APLNR, EZR, SOX9, TXNIP, VIM, LYPD1, MT1E, ZIC1, FXYD6, NPTX2, RPS14, SERPIND1, HSBP1, PENK, NNAT, RPSA, CFL1, RPS26, ADCY8, DCX, NREP, AMPH,
C14orf132, CLSTN1, CRYAB, SLIT1, RPS15, AK1, TJP2, CTNNB1, NES, TUFM, GSTA4, GOLM1, NETO2, MAGED1, CLU, AQP4, UBC, RBFOX1, RPL3, BASP1, ODC1, CKB, LY6H, HSPA1B, BAIAP3,
RPL17, VPS28, SLC25A3, RGS17, ZNF532, CRMP1, INPP5F, RPS29, BRINP1, PAX6, PSAP, MAB21L1, NDUFC2, OPHN1, RPLP0, SCUBE2, RPL24, RPL37A, ATP9A, PRKCB, SCG2, RPLP0P6, PPIA, HSP90AB1, HSPA1A,
EFHD1, CXADR, ATAT1, PKIA

Down-regulated or lower (346):
FNTA, SEMA4C, NAP1L3, PDE4C, HNRNPK, EEF1A1, TUBA1A, TF, COPZ1, NAV2, RPL23A, COL3A1, ARGLU1, GOLGA8H, DIP2A, PLLP, PTGDS, EEF2, TCEAL4, COX5A, ATP1A2, DSP, ATP5PF, PTPRO, COX7A2,
NACA4P, TXNDC15, PCOLCE, GDI1, RPS27A, DKFZP564C152, NCOA4, DMTF1, MFAP5, KLK6, RPL7, FXYD5, RAB6C, LDHA, AKAP12, ABCA8, DYNC1I2, XIST, RAB1A, FYN, GPR17, LPAR1, OLFML3, SLC38A2, ABHD17A,
DYNLL1, ERH, COL1A1, TFRC, FDFT1, MSMO1, ZNF146, RPS27L, RPS5, GAS2, FBN1, EGR1, COL1A2, MT1HL1, JAM3, ATP5F1A, NEFM, A2M, ERBB3, SGK1, FTH1, BGN, RBM39, TECR, CNP,
PNN, NUCLEOLIN, TCF7L2, PPP1CC, RBPJ, CCN1, S100A6, UFM1, DCN, CEP170B, DENND5A, HACD2, PLEKHB1, ST3GAL5, HMGCS1, SIRT2, TPI1, RPS8, UQCRQ, COL15A1, SRSF11, NKX2-2, NDRG1, GOLGA6L5P, NEFH,
IDH1, RPL26, DDX5, ATP1B1, ANP32B, DNM3, ZFYVE16, COX7B, EPB41L3, GPR37, IGFBP6, DBNDD2, RTN4, SH3GL3, SEPTIN2, S100B, ARL8B, SERINC1, CAPZA1, CD81, ZNF160, REXO2, PARK7, UBL3, HMGCR,
FADS1, GNAS, TGFBI, FBLN5, HUWE1, CD9, RAP1A, CCNI, SERPINE2, SPARC, PADI2, AMOTL2, RPL4, TMED9, TIMP3, QKI, TIMP1, KTN1, APLP1, RPS4X, TUBB2B, RPL19, ELOVL1, OMG, RPS24,
EEF1A1P9, RPS7, BIN1, RPL9, SERPINH1, SDC3, TUBA1B, LOC728825, PPIB, PTPRZ1, FKBP3, RPL36, HOXC4, RPL13, ASPN, ANK3, GAPDH, GOLGA7, CYCS, APOD, VAPA, CYB5R2, HNRNPH1, FA2H, RHOA,
RAB33A, EIF3E, KCNJ16, COL5A2, SETD5, CSDE1, ANXA5, COPG2IT1, POLR1B, ACTR10, LGALS1, RPLP1, ZEB2, FSTL1, UGT8, PAQR6, MPZ, GNG10, S100A10, RPS25, HBB, PLP1, NEFL, MGP, ITM2B,
CERS2, CCN2, PPP2CA, RPS20, ACAT2, TBCA, MAP4K4, BIRC2, SHTN1, SRP14, DHCR24, MKNK2, WASF1, ZNF365, SLC6A1, EVI2A, NEK7, RPS27, NPTN, GLO1, DUSP1, LAMB1, OAT, MBP, GJA1,
RSRP1, TMSB4X, MAG, TOP2B, ZCCHC24, RPL5, FBN2, CUEDC2, CDK2AP1, CYP51A1, ATP8B1, COL4A1, COL11A1, CTSK, HLA-A, MEST, FN1, ZNF721, SCD, PTK2, RASSF2, MYL6, LIPA, HAUS2, BZW2,
LANCL1, NCAN, MOG, PIK3C2B, FOS, TMA7, ENOPH1, VAMP1, SRP9, RTN3, SLIT2, COPB1, ITM2A, SDCBP, NOTCH2NLA, TNS3, MARCKSL1, SEC11A, USP32P2, POSTN, HBA1, RLIM, RPN1, H2BC21, PFDN2,
RAP1B, SOX10, NID2, RPL37, HMGN2, RPL34, COL5A1, C5orf15, ANXA2, NET1, RDH11, COL16A1, TMEM123, IGFBP7, AHNAK2, MIR9-1HG, OGN, SSR2, NFASC, MATN2, TENT5A, COX6C, SERINC5, IGF2, RGCC,
STK39, EPS15, MOBP, SLC25A5, UBA2, ENPP2, IDI1, GLUL, IER2, BCAS1, EPB41L2, MAL, SECISBP2L, SERF2, NOP53, ISCU, CSRP1, FOXC1, NPIPA1, GTF2IP1, BACE1, DYNC1H1, ATP5F1E, PCBP4, XPO1,
MXRA5, PLAT, PRPH, NPIPB5, SLC35E1, USP6, EIF3L, SCRG1, FTH1P5, CPE, TPT1, HNRNPA2B1, LDHB, DSTN, SEPTIN7, CLDND1, COL6A3, PMP22, OLIG2, TMSB10, PCP4
